# NCBP2

Organism: Homo sapiens
Source: Harmonizome dataset LINCS L1000 CMAP CRISPR Knockout Consensus Signatures
Set type: gene perturbation
Association: gene-gene associations by differential expression of gene A following perturbation of gene B
Measurement: gene expression by L1000 assay

nuclear cap binding protein subunit 2, 20kDa. The product of this gene is a component of the nuclear cap-binding protein complex (CBC), which binds to the monomethylated 5' cap of nascent pre-mRNA in the nucleoplasm. The encoded protein has an RNP domain commonly found in RNA binding proteins, and contains the cap-binding activity. The CBC promotes pre-mRNA splicing, 3'-end processing, RNA nuclear export, and nonsense-mediated mRNA decay. Multiple transcript variants encoding different isoforms have been found for this gene. [provided by RefSeq, Jul 2008] (NCBI Entrez Gene Database, 22916)

Increased expression (249):
H2AC6, H2BC12, H2BC5, H2BC21, H1-2, CHI3L1, BMP4, SORL1, DHRS2, RRS1, PLK2, CASP10, PTPRZ1, PDZK1IP1, H2BC9, TNFSF10, PUF60, SPIN1, VTCN1, ENC1, MMP7, EIF5A, KLK10, CX3CR1, ARHGDIB,
H2AC8, CALB1, SLPI, SRSF1, GPM6B, IKBKE, LPAR6, CFB, ALDH3B2, MNDA, EGR1, PAK1, CFI, HP, RCBTB2, ALDH7A1, FABP7, IER2, PLAUR, FOLR1, ATAD2, ERAP2, WT1, BRD2, UBE2H,
TMEM87A, SLC2A3, KLK6, HACD3, OGT, PDP1, WDR43, TACSTD2, ARMC1, DNTT, CEMIP, SPON1, TRAM1, TM9SF3, SC5D, TFAP2C, SUSD4, ZDHHC6, ST6GALNAC5, TFAM, S100A8, KIF20A, RAB14, CAPRIN1, ALOX15B,
SSBP2, ING3, OGA, PSMD5, CXCL10, CEP55, SLC1A3, RDX, PI3, CLEC11A, CDC50A, FOXC1, PDZD2, ZNF22, SERINC5, MZB1, TPD52, CDCA4, YWHAZ, LUC7L3, MED1, HEATR1, CRYBG3, LAIR1, GPR88,
ANXA1, GLUL, ARGLU1, IRX5, NR4A2, ERBB4, KHDRBS3, RESF1, BCLAF1, MED17, GAB2, AK4, NEAT1, SRSF6, CHD1, RFC5, RAD23B, MTPAP, NCAPD2, EFNB2, YAP1, BICD1, MPPED2, MEIS2, TNFAIP2,
SNRPD1, THUMPD2, ACSL3, LUC7L2, TNFRSF4, FCGR2A, KLK8, ENO2, CORO2A, CSF3R, ETV1, SS18, HSPA6, LCP2, LCN2, KLK7, NTS, PLAAT4, DDX11, SERPINA3, SNRPA1, MRPL3, RAP2B, SSX1, CPD,
NAP1L2, HOXD1, TESC, LMNB1, HNRNPA0, RHOBTB3, EVI2A, TNFAIP3, MYRF, SLC25A32, WFDC2, RFC2, PNMA8A, IPO7, TERF1, NECAP1, CYBB, GPRC5B, NREP, CP, CTSZ, GATM, CCDC47, SERPINE2, ALDH1A3,
IDI1, PRKCQ, ENY2, PODXL, RBM39, DCBLD2, GATAD2A, SULF1, ZFAND5, H2AZ2, NELL2, SLC28A3, B3GNT2, BHLHE41, RSL1D1, KCTD12, CCL20, NFE2L3, PRKCB, LEPROTL1, OLFML2A, PJA2, SLC43A3, PCTP, WWC1,
FCER1G, CASP1, ETNPPL, ANXA3, RAP2A, FRS2, HMGB1, NUDT15, PAK1IP1, XIC, KIF23, TLR5, GPR37, TENM1, SFPQ, NUDT4, MRPS28, LYPD1, DNM3, NOLC1, BYSL, FZD3, CXADR, CDK12, GABRA2,
MRPS30, GFI1, GCA, USP1, NOP2, TGS1, NCAM1, SRSF5, TARP, FUT8, RBM25, EIF3J, KRT23, NDP, MAL, MATR3, SOX10, HSPA12A, CANX, NRN1, IARS1, FGL2, CASP2, ARFGEF1

Decreased expression (250):
HOPX, SRPX, DLK1, MT1M, TPPP3, ADIRF, C14orf132, FHL1, TFF3, ADH1B, TFF1, CLEC3B, EEF1A2, MAP7, CD36, COLEC12, HSPB8, TSPAN4, GSTM3, FABP4, FBLN1, LPAR1, GJA1, DES, ECM1,
PAPSS2, PLIN2, RNASE1, NT5E, FSTL1, AGTR1, XYLT1, NIPSNAP1, MXRA7, CXCL12, DNAJA3, IFI27, AGR2, PCOLCE, ANPEP, JPT2, S100P, BASP1, DYNLT1, DCN, GNG11, CXCL14, CCL19, FGFR3, SPRED2,
SEMA5A, CEACAM5, IRF8, PBLD, PHYH, SPOCK1, LXN, SERPINF1, MAF, GNAS, NPY1R, MVP, SGK1, TGFBI, TSPAN13, PERP, NFATC3, MAOA, MLPH, QPCT, IFI6, KANK1, MT1F, PLA2G2A, NUPR1,
DYNLL1, RAB13, RBM47, CHKB, IGFBP4, PRSS3, TST, FTH1, AOC3, CYFIP2, WDTC1, PCCA, MFAP5, S100A14, PCK1, AREG, WFDC1, PLPP1, MLF1, TUBA1A, ANXA4, AKR7A2, SERPINB6, CKM, BRCA1,
APOD, ENPP2, MT1G, COX7A1, ADAMDEC1, COL15A1, ZBED1, LEFTY1, CDK19, IL6, GULP1, HTATIP2, GREM1, GPX3, COL6A3, PSMD4, MTCL1, CA12, SPARC, PCOLCE2, TFPI, PRAME, KRT13, WFS1, FBLN2,
SLC3A1, NPEPL1, TNNT1, RAMP1, CYB5R3, PDGFRA, LAMC1, SIDT2, TTN, PRKCZ, SLC7A1, ACTA1, CES1, TWF2, IFT27, PAMR1, CBY1, TACC2, ASPN, PCK2, PLTP, SLC25A6, THBS4, DERA, SLCO4A1,
GBE1, ZDHHC11, PPIC, CCL21, FXYD3, HBB, RFTN1, ADGRL4, SH3BP4, FKBP11, LAMA5, MUC2, MIR22HG, ABCA8, TXNIP, TNIP1, PACSIN2, NCK2, ACOT9, GALC, AKAP7, COL21A1, RASSF2, PAX5, PPP3CA,
APOLD1, FXYD1, BEX1, MYO1D, ENO3, SH3BGRL3, MAB21L2, NUCB2, SDC4, SUCLG2, QSOX1, DECR1, NDN, IL1R1, MS4A1, IL1RN, MYL1, PRSS23, LDB3, SRGN, ACADVL, LGALS4, KLHL41, KLF4, RNASE6,
PMM1, PDK4, TIMP3, MSRB2, KCNE4, TNXB, FLNC, TNNI2, DKK3, ECI2, PLGRKT, ADGRF5, DNASE1L3, IMPA2, CLIC3, PSCA, AARS1, GNG12, LRBA, TM7SF2, TXLNA, TIMELESS, NT5DC2, ADCY1, HSBP1,
SLIT1, PARVB, GRN, MMP19, PDGFD, MYH11, PPP1R3C, MITF, ZSCAN18, COL3A1, CTSK, PUDP, TBC1D16, PROM1, SCGB2A1, VWF, EFHC1, BLVRA, ADK, SH3BGR, SPINK2, SDC2, SAMM50, HSPA2, LIMS1

Link: https://ncbi.nlm.nih.gov/gene/22916
